HPS6
Homo sapiens, Harmonizome dataset LINCS L1000 CMAP CRISPR Knockout Consensus Signatures

Hermansky-Pudlak syndrome 6. This intronless gene encodes a protein that may play a role in organelle biogenesis associated with melanosomes, platelet dense granules, and lysosomes. This protein interacts with Hermansky-Pudlak syndrome 5 protein. Mutations in this gene are associated with Hermansky-Pudlak syndrome type 6. [provided by RefSeq, Jul 2008] (NCBI Entrez Gene Database, 79803)

Link: https://ncbi.nlm.nih.gov/gene/79803
Set type: gene perturbation
Association: gene-gene associations by differential expression of gene A following perturbation of gene B
Measurement: gene expression by L1000 assay

Increased expression (248):
MAP7, CHAC1, GJA1, SLC38A1, TUFT1, NFATC3, HOPX, TNNT1, S100A8, IPO13, IKZF1, VTCN1, MMP9, MICAL2, TPSAB1, NXN, NUPR1, PLXNB2, FST, NOTCH2, GADD45A, S100A9, TMEM158, SIK1, PDGFRA,
SCGB2A2, TSPO, MBL2, FTH1, PLSCR3, SPON2, SGK1, STXBP2, ENC1, PERP, BSG, AMIGO2, NNMT, HTRA1, ECM1, CRISP3, PTK2B, P3H2, TAGLN, NOTCH2NLA, ANXA4, CDH11, NPTX2, MBOAT7, BASP1,
IKBKE, GPNMB, NIT1, TOB1, ASNS, TGFB1, SLCO4A1, CTBP2, LGALS1, KRT17, IRAG2, EMP3, CTNND1, QSOX1, SCGB1D2, IGF2BP3, NOTCH1, CTSK, YBX3, PIEZO1, SPINT1, SHB, MLPH, PKP1, TP63,
DSE, SLC6A8, LRRC15, DGKZ, APOD, EFHD2, REXO2, FIS1, BLNK, ABCA2, SUPV3L1, MEST, S100A12, FBN1, CDC34, CRCT1, CCN5, KIAA0930, XYLT1, RAP2B, LDOC1, BTK, SOD2, GNA15, IER5,
ADAM9, RXRA, RAB8A, SIRPA, PFKM, NDRG1, AEBP1, POLR2J2, PLPP2, COXFA4L2, COMP, ELF4, MB, PYCARD, SLC17A7, MTCL1, PIK3CA, PIM1, SRD5A1, VNN1, TRIB3, MXRA7, VEGFA, CGA, RND3,
PAEP, STK38, PLXNA1, CEL, FCGR2B, GATAD2A, PRSS8, ATXN10, WASF1, PLCXD1, IRF6, KRAS, CITED2, MAGEA3, PLA2G4A, CA12, MPRIP, RANGAP1, SDC1, SCGB2A1, SLC4A2, RTN2, FBN2, DLX5, TFAP2A,
ARHGEF18, DUSP1, ACSL1, PXDN, CILP, PPP1R3C, PLEKHM1, BCL7A, TIMP1, EXT1, MAP3K5, YARS1, VASP, CD9, SLC7A5, SERPINE2, BCAT2, RABEP2, PLEKHF1, KRT34, PAPSS2, IGF2R, CENPT, SRPK2, G6PD,
SERPINB7, TAX1BP3, NBPF10, CKM, HSPA6, COL2A1, KLHDC10, SHMT2, LAT2, COL4A2, TES, CPSF4, DSG3, XIC, ODC1, MINK1, DCAF15, EXOSC4, PRKCI, PIP, CD79B, NRGN, BAD, TPST2, ARNT2,
CKAP4, PNPLA6, ELN, HIP1R, GTPBP1, SLC2A6, ATP2A3, RNF19B, SCPEP1, BCL2L1, TSPAN4, CYB5R1, CD55, CD19, C1orf56, CHI3L1, PTP4A1, DNMT3A, PMM2, EHF, PAX5, CXCL9, XAB2, COPS7A, ATP6V0D1,
BUB1B, ARHGAP22, PRG2, KRT16, LCN2, PTPN13, ADARB1, MOK, UBE2M, WDR13, UBA1, HMOX1, EPHB3, MLF2, TULP4, CLIC3, PAWR, TCIRG1, SNAI2, KRT19, CAMKK2, KRT15, PIAS3

Decreased expression (249):
BMP4 SORBS1 IFI27 IFI44L GNAS IFIT1 TSPAN7 TSPAN8 MGP CFI S100B CHN2 SERPINB9 UCHL1 OLFM4 CDH2 SERPINA1 SELL NHS TADA2A OXA1L TMEM255A CD200 ARID4A EDNRB
SLC4A4 PLP1 GGH CXADR IGFBP5 LAMP3 ISG15 CXCL12 NRN1 AGT IFI6 ABAT TIMP4 FABP1 CDH1 NES PELI2 ALDH1A2 AKR1C3 PLAT MAL HNMT TUBB2B LGALS13 MARCKS
FGF13 SPARC SLC22A4 SELENOP RGS5 RARRES1 MRPS16 GAP43 ACSL5 ID3 GPM6B PLN TAC1 MEN1 PCP4 MX1 BEX1 ZBTB18 SERPINA3 FCGBP DHFR PRKCA ST3GAL6 IFI44 ABCB1
AKAP12 ABCG2 PMP2 TOX MSX1 ASAP1 CFB TLR4 MATN2 MAP2K6 SYT11 IQGAP2 AOC1 RUBCNL XPO7 CPVL MAB21L2 LCP1 HERPUD1 TBX3 DMAC2L LGALS3BP CTSH KIF5C IMPDH2
PEBP1 BST2 COL9A3 B4GALT6 PNMA2 REG3A MTUS1 TMT1A ATP1A2 TYRP1 PLSCR4 DEFA6 DMD FZD3 TUBB2A LRP4 TOMM20 PCLAF ODAM RUNDC3B RNF167 MPPED2 DMXL1 DDX11 ME2
ADH5 CHD7 PSMD10 KLHL23 SCG5 CDKN2C TMEM100 NMU ACP6 LGR5 PPP2R2B OAS1 TMEM176A DACH1 CDO1 PLCL1 SNHG32 EIF4B PLA2G2A KHDRBS3 ATP8A1 TNFSF10 CD302 HEY1 UCP2
OLFML3 MX2 TAF9B MCAM PIGP SPATS2L FABP7 SLC16A1 NCOA4 ASH2L DEFA5 ZNF189 TPX2 EGR2 TMOD1 CSGALNACT1 PALMD ZDHHC6 DCK IL33 CAVIN2 PBLD EPHB2 ALDH5A1 PCK1
IL6ST PMEPA1 RET LOC730101 ADIRF ANXA3 PSMA7 SOX11 NCAM1 SEMA3B ATP6V0E2 IL17RB ARHGAP15 CXCL14 PTPRZ1 ABCA8 CNIH1 KCNAB1 HERC6 PLEKHB1 PLIN2 ASPA SLC16A4 TRPC1 GIPC2
STMN2 NOLC1 GIMAP6 MTTP MRPL33 CHEK2 WFDC2 HSPD1 MRPS33 MPP1 NAP1L2 TCF7 RBBP4 BCHE AQP1 ST6GAL1 CNIH3 RNFT2 ITIH5 CCNA2 TMEFF1 MAOB AP1S2 RGCC COX4I1
S100A10 COX15 RCAN1 IFIH1 NID1 THSD7A PDE1A HERC5 GDI2 ZIC1 CEP68 GNA13 MOCS2 PCGF2 LTF ZNF423 SYBU EAPP COX7C MYO1C REG1A EXOC5 CLIC5 NAP1L3
